Gene set: Belumosudil_HS-578T
Species: Homo sapiens
Database: Harmonizome dataset Tahoe Therapeutics Tahoe 100M Perturbation Atlas
Description: Belumosudil perturbation in HS-578T cell line (Tahoe Therapeutics)
Set type: drug perturbation
Association: gene-drug perturbation associations by differential expression of gene following drug perturbation
Measurement: gene expression by RNA-seq

Increased expression (100):
- TRIO (trio Rho guanine nucleotide exchange factor)
- MYH9 (myosin heavy chain 9)
- COL6A3 (collagen type VI alpha 3 chain)
- CXCL8 (C-X-C motif chemokine ligand 8)
- HSP90AB1 (heat shock protein 90 alpha family class B member 1)
- VIM (vimentin)
- LOXL2 (lysyl oxidase like 2)
- ATP13A3 (ATPase 13A3)
- CADM1 (cell adhesion molecule 1)
- MT2A (metallothionein 2A)
- SPOCK1 (SPARC (osteonectin), cwcv and kazal like domains proteoglycan 1)
- NPM1 (nucleophosmin 1)
- POSTN (periostin)
- ENO1 (enolase 1)
- NDRG1 (N-myc downstream regulated 1)
- HSP90AA1 (heat shock protein 90 alpha family class A member 1)
- CALR (calreticulin)
- RPL19 (ribosomal protein L19)
- PABPC1 (poly(A) binding protein cytoplasmic 1)
- ARRDC3 (arrestin domain containing 3)
- VEGFA (vascular endothelial growth factor A)
- SMAD3 (SMAD family member 3)
- HNRNPA2B1 (heterogeneous nuclear ribonucleoprotein A2/B1)
- TNIP1 (TNFAIP3 interacting protein 1)
- HIVEP2 (HIVEP zinc finger 2)
- KCNMA1 (potassium calcium-activated channel subfamily M alpha 1)
- RPL7 (ribosomal protein L7)
- NAMPT (nicotinamide phosphoribosyltransferase)
- SOD2 (superoxide dismutase 2)
- SERPINE1 (serpin family E member 1)
- TNFAIP3 (TNF alpha induced protein 3)
- PLEC (plectin)
- HNRNPU (heterogeneous nuclear ribonucleoprotein U)
- FMNL2 (formin like 2)
- FNDC3B (fibronectin type III domain containing 3B)
- JARID2 (jumonji and AT-rich interaction domain containing 2)
- MYO10 (myosin X)
- TIMP3 (TIMP metallopeptidase inhibitor 3)
- KLF7 (KLF transcription factor 7)
- ITGB1 (integrin subunit beta 1)
- ANKRD11 (ankyrin repeat domain 11)
- SPTBN1 (spectrin beta, non-erythrocytic 1)
- HNRNPA1 (heterogeneous nuclear ribonucleoprotein A1)
- ZNF292 (zinc finger protein 292)
- PPP1R15A (protein phosphatase 1 regulatory subunit 15A)
- CANX (calnexin)
- PTK2 (protein tyrosine kinase 2)
- PTMA (prothymosin alpha)
- NAV2 (neuron navigator 2)
- MSN (moesin)
- BHLHE40 (basic helix-loop-helix family member e40)
- INHBA (inhibin subunit beta A)
- RASA2 (RAS p21 protein activator 2)
- PLOD2 (procollagen-lysine,2-oxoglutarate 5-dioxygenase 2)
- FLNA (filamin A)
- STAT1 (signal transducer and activator of transcription 1)
- TNFRSF10B (TNF receptor superfamily member 10b)
- ERRFI1 (ERBB receptor feedback inhibitor 1)
- SHB (SH2 domain containing adaptor protein B)
- TMSB4X (thymosin beta 4 X-linked)
- RPS8 (ribosomal protein S8)
- ACSL3 (acyl-CoA synthetase long chain family member 3)
- RPL3 (ribosomal protein L3)
- VCAN (versican)
- NALF1 (NALCN channel auxiliary factor 1)
- RPL11 (ribosomal protein L11)
- NAP1L1 (nucleosome assembly protein 1 like 1)
- PRELID2 (PRELI domain containing 2)
- PPP2R2A (protein phosphatase 2 regulatory subunit Balpha)
- EEF2 (eukaryotic translation elongation factor 2)
- RPS12 (ribosomal protein S12)
- HSP90B1 (heat shock protein 90 beta family member 1)
- YBX1 (Y-box binding protein 1)
- ADAM17 (ADAM metallopeptidase domain 17)
- ADM (adrenomedullin)
- NFE2L1 (NFE2 like bZIP transcription factor 1)
- EEF1G (eukaryotic translation elongation factor 1 gamma)
- HSPD1 (heat shock protein family D (Hsp60) member 1)
- P4HA1 (prolyl 4-hydroxylase subunit alpha 1)
- RPL23 (ribosomal protein L23)
- CCNY (cyclin Y)
- CXCL3 (C-X-C motif chemokine ligand 3)
- MIER1 (MIER1 transcriptional regulator)
- SEPTIN9 (septin 9)
- EEF1A1 (eukaryotic translation elongation factor 1 alpha 1)
- TPM2 (tropomyosin 2)
- ANXA5 (annexin A5)
- CTNNB1 (catenin beta 1)
- ALCAM (activated leukocyte cell adhesion molecule)
- ESYT2 (extended synaptotagmin 2)
- APP (amyloid beta precursor protein)
- CSF1 (colony stimulating factor 1)
- ZNF148 (zinc finger protein 148)
- RUNX1 (RUNX family transcription factor 1)
- UBA6 (ubiquitin like modifier activating enzyme 6)
- DNAJC5 (DnaJ heat shock protein family (Hsp40) member C5)
- SLC20A1 (solute carrier family 20 member 1)
- IRF1 (interferon regulatory factor 1)
- NEDD4L (NEDD4 like E3 ubiquitin protein ligase)
- RNF145 (ring finger protein 145)

Decreased expression (100):
- IGFBP3 (insulin like growth factor binding protein 3)
- GAPDH (glyceraldehyde-3-phosphate dehydrogenase)
- COL1A1 (collagen type I alpha 1 chain)
- LOX (lysyl oxidase)
- HMGA2 (high mobility group AT-hook 2)
- FN1 (fibronectin 1)
- NKAIN3 (sodium/potassium transporting ATPase interacting 3)
- GLIS3 (GLIS family zinc finger 3)
- FBN1 (fibrillin 1)
- DPYD (dihydropyrimidine dehydrogenase)
- EGR1 (early growth response 1)
- MBNL1 (muscleblind like splicing regulator 1)
- SEMA5A (semaphorin 5A)
- TRPS1 (transcriptional repressor GATA binding 1)
- HLA-B (major histocompatibility complex, class I, B)
- PALLD (palladin, cytoskeletal associated protein)
- ZBTB20 (zinc finger and BTB domain containing 20)
- SPARC (secreted protein acidic and cysteine rich)
- TMSB10 (thymosin beta 10)
- SPDYA (speedy/RINGO cell cycle regulator family member A)
- OSMR (oncostatin M receptor)
- TGFBI (transforming growth factor beta induced)
- RABGEF1 (RAB guanine nucleotide exchange factor 1)
- ANKRD28 (ankyrin repeat domain 28)
- ANKHD1 (ankyrin repeat and KH domain containing 1)
- ADAMTS6 (ADAM metallopeptidase with thrombospondin type 1 motif 6)
- COL1A2 (collagen type I alpha 2 chain)
- HM13 (histocompatibility minor 13)
- VPS13B (vacuolar protein sorting 13 homolog B)
- TFPI (tissue factor pathway inhibitor)
- PSD3 (pleckstrin and Sec7 domain containing 3)
- ZC3HAV1 (zinc finger CCCH-type containing, antiviral 1)
- ARFGAP3 (ARF GTPase activating protein 3)
- TAPBP (TAP binding protein)
- MICAL2 (microtubule associated monooxygenase, calponin and LIM domain containing 2)
- RRBP1 (ribosome binding protein 1)
- FTH1 (ferritin heavy chain 1)
- SEC22A (SEC22 homolog A, vesicle trafficking protein)
- NABP1 (nucleic acid binding protein 1)
- VCL (vinculin)
- FTL (ferritin light chain)
- IER3 (immediate early response 3)
- MRPS6 (mitochondrial ribosomal protein S6)
- IARS1 (isoleucyl-tRNA synthetase 1)
- LMAN1 (lectin, mannose binding 1)
- ATM (ATM serine/threonine kinase)
- INTS6 (integrator complex subunit 6)
- CALU (calumenin)
- TTC3 (tetratricopeptide repeat domain 3)
- GFPT1 (glutamine--fructose-6-phosphate transaminase 1)
- ZCCHC7 (zinc finger CCHC-type containing 7)
- SEC24A (SEC24 homolog A, COPII component)
- ENO2 (enolase 2)
- COPB1 (coat protein complex I subunit beta 1)
- TMEM158 (transmembrane protein 158)
- SEC24D (SEC24 homolog D, COPII component)
- EHD2 (EH domain containing 2)
- AGO3 (argonaute RISC catalytic component 3)
- SLC38A2 (solute carrier family 38 member 2)
- ARF4 (ARF GTPase 4)
- NREP (neuronal regeneration related protein)
- BLZF1 (basic leucine zipper nuclear factor 1)
- TMEM263 (transmembrane protein 263)
- SEC31A (SEC31 homolog A, COPII component)
- PDE4D (phosphodiesterase 4D)
- BIRC6 (baculoviral IAP repeat containing 6)
- SLC4A7 (solute carrier family 4 member 7)
- LOC112694756 (uncharaterized LOC112694756)
- WWTR1 (WW domain containing transcription regulator 1)
- CYB5R3 (cytochrome b5 reductase 3)
- P4HA2 (prolyl 4-hydroxylase subunit alpha 2)
- CLTC (clathrin heavy chain)
- AHI1 (Abelson helper integration site 1)
- BPTF (bromodomain PHD finger transcription factor)
- BBS9 (Bardet-Biedl syndrome 9)
- UGDH (UDP-glucose 6-dehydrogenase)
- RAB7A (RAB7A, member RAS oncogene family)
- MON2 (MON2 regulator of endosome-to-Golgi trafficking)
- PIBF1 (progesterone immunomodulatory binding factor 1)
- MT1X (metallothionein 1X)
- ZNF644 (zinc finger protein 644)
- RFX8 (regulatory factor X8)
- PRR16 (proline rich 16)
- CD44 (CD44 molecule (IN blood group))
- ZSWIM6 (zinc finger SWIM-type containing 6)
- CHD9 (chromodomain helicase DNA binding protein 9)
- TTC17 (tetratricopeptide repeat domain 17)
- NSD3 (nuclear receptor binding SET domain protein 3)
- PIEZO2 (piezo type mechanosensitive ion channel component 2)
- NFATC2 (nuclear factor of activated T cells 2)
- RSU1 (Ras suppressor protein 1)
- STXBP5 (syntaxin binding protein 5)
- WNT2B (Wnt family member 2B)
- FBXO11 (F-box protein 11)
- RBPMS (RNA binding protein, mRNA processing factor)
- BICD1 (BICD cargo adaptor 1)
- MORF4L2 (mortality factor 4 like 2)
- ADAMTS16 (ADAM metallopeptidase with thrombospondin type 1 motif 16)
- NLRP1 (NLR family pyrin domain containing 1)
- ARF1 (ARF GTPase 1)
